# BRD-K20696416_NVP-AEW541_A549_24_h_1.11_um

Organism: Homo sapiens
Source: Harmonizome dataset LINCS L1000 CMAP Signatures of Differentially Expressed Genes for Small Molecules
Set type: small molecule perturbation
Association: gene-small molecule associations by differential expression of gene following small molecule perturbation
Measurement: gene expression by L1000 assay

Increased expression (45):
- TNFSF10 (TNF superfamily member 10)
- SAT1 (spermidine/spermine N1-acetyltransferase 1)
- GAS6 (growth arrest specific 6)
- FGB (fibrinogen beta chain)
- VAT1 (vesicle amine transport 1)
- BEX3 (brain expressed X-linked 3)
- TXNIP (thioredoxin interacting protein)
- HBB (hemoglobin subunit beta)
- MAPKAPK2 (MAPK activated protein kinase 2)
- CAST (calpastatin)
- VNN1 (vanin 1)
- SATB1 (SATB homeobox 1)
- HSD17B2 (hydroxysteroid 17-beta dehydrogenase 2)
- MARCKS (myristoylated alanine rich protein kinase C substrate)
- DAPK1 (death associated protein kinase 1)
- RGS5 (regulator of G protein signaling 5)
- FGA (fibrinogen alpha chain)
- CPS1 (carbamoyl-phosphate synthase 1)
- ALDOC (aldolase, fructose-bisphosphate C)
- SDC4 (syndecan 4)
- CP (ceruloplasmin)
- CD24 (CD24 molecule)
- PBX1 (PBX homeobox 1)
- EGFR (epidermal growth factor receptor)
- 1060P11.3
- KYNU (kynureninase)
- SELENOP (selenoprotein P)
- IRS2 (insulin receptor substrate 2)
- LBH (LBH regulator of Wnt signaling pathway)
- TFF1 (trefoil factor 1)
- SCGB1D2 (secretoglobin family 1D member 2)
- FDFT1 (farnesyl-diphosphate farnesyltransferase 1)
- ID4 (inhibitor of DNA binding 4)
- FGG (fibrinogen gamma chain)
- GRN (granulin precursor)
- IFI6 (interferon alpha inducible protein 6)
- HNMT (histamine N-methyltransferase)
- ST6GAL1 (ST6 beta-galactoside alpha-2,6-sialyltransferase 1)
- RAMP1 (receptor activity modifying protein 1)
- ABLIM1 (actin binding LIM protein 1)
- SOX4 (SRY-box transcription factor 4)
- OAS1 (2'-5'-oligoadenylate synthetase 1)
- DEFB1 (defensin beta 1)
- TM4SF4 (transmembrane 4 L six family member 4)
- LITAF (lipopolysaccharide induced TNF factor)

Decreased expression (27):
- ABCC5 (ATP binding cassette subfamily C member 5)
- AGPAT5 (1-acylglycerol-3-phosphate O-acyltransferase 5)
- AMD1 (adenosylmethionine decarboxylase 1)
- BAG3 (BAG cochaperone 3)
- BCAT1 (branched chain amino acid transaminase 1)
- CCNB2 (cyclin B2)
- CDH3 (cadherin 3)
- CHORDC1 (cysteine and histidine rich domain containing 1)
- COL3A1 (collagen type III alpha 1 chain)
- CSRP2 (cysteine and glycine rich protein 2)
- FABP5 (fatty acid binding protein 5)
- G0S2 (G0/G1 switch 2)
- JMJD6 (jumonji domain containing 6, arginine demethylase and lysine hydroxylase)
- KRT13 (keratin 13)
- LTF (lactotransferrin)
- MAD2L1 (mitotic arrest deficient 2 like 1)
- MLLT11 (MLLT11 transcription factor 7 cofactor)
- MMP9 (matrix metallopeptidase 9)
- NIBAN1 (niban apoptosis regulator 1)
- NUP98 (nucleoporin 98 and 96 precursor)
- PLBD1 (phospholipase B domain containing 1)
- POLE2 (DNA polymerase epsilon 2, accessory subunit)
- PSAT1 (phosphoserine aminotransferase 1)
- SLC16A1 (solute carrier family 16 member 1)
- SLC25A32 (solute carrier family 25 member 32)
- SPINK5 (serine peptidase inhibitor Kazal type 5)
- TSPYL5 (TSPY like 5)
